Gene list: BRD-K52911425_GDC-0941_BT20_24_h_3.33_um
Species: Homo sapiens
Database: Harmonizome dataset LINCS L1000 CMAP Signatures of Differentially Expressed Genes for Small Molecules
Set type: small molecule perturbation
Association: gene-small molecule associations by differential expression of gene following small molecule perturbation
Measurement: gene expression by L1000 assay

Increased expression (151):
1060P11.3, AAMDC, ABCA1, ABCG1, ABHD4, ACKR3, AKAP8L, ANKRD10, ANKRD36B, APOD, AQP3, ARL6IP5, ARMCX1, ATG14, AUH, AZGP1, BAZ2B, BCL3, BCL6, BTG1, C1RL, CALCOCO1, CAST, CBLB, CBX7,
CCDC28A, CCN2, CCNG2, CD55, CDK19, CDKN1C, CEACAM5, CEACAM6, CELF2, CFB, CHN2, CLDN3, COBL, COL1A1, CREBL2, CYP1A1, CYTH1, DEPP1, ECHDC2, ERBB3, F13A1, FOXN3, FOXO4, GALC, GAS6,
GBP2, GLRX, GLUL, GPX1, GRN, H1-2, H2AC6, H2BC21, H2BC5, HBP1, HCLS1, HECA, HMOX1, HNMT, HSPBAP1, IDUA, IFI27, IFITM1, IL1R1, INSR, IRS2, ISCU, JMJD1C, KLHDC2, KLHL21,
KLHL24, KLK11, LGALS8, LMBRD1, LRP10, LXN, MAP1LC3B, MT1E, MT1F, MT1G, MT1H, MTSS1, MUC16, MVP, MXI1, MYO1D, MYO6, N4BP2L1, NBR1, NEFL, NEK9, NOP53, NOS3, NPC2, NUPR1,
P4HTM, PBXIP1, PCMTD2, PELI2, PGGHG, PIK3IP1, PLCB1, PNRC1, PRUNE2, RALGDS, RB1CC1, RBM47, RELB, RETREG3, REXO2, RNASE1, RNASE4, RPS4Y1, RSRP1, RTN2, SAT1, SATB1, SCGB1D2, SCNN1A, SECISBP2L,
SELENOP, SERINC1, SERPINB9, SGPL1, SH3BGRL, SOS2, SOX4, SQSTM1, SRSF5, ST6GAL1, STAB1, STAT6, TMEM50A, TMEM59, TMT1A, TNFSF10, TPP1, TRAK2, TSC22D3, TXNIP, WDR19, WDTC1, WWP1, YPEL5, ZBTB18,
ZNF91

Decreased expression (133):
- ACAT2 (acetyl-CoA acetyltransferase 2)
- ACTG2 (actin gamma 2, smooth muscle)
- AK4 (adenylate kinase 4)
- AKAP12 (A-kinase anchoring protein 12)
- ANXA10 (annexin A10)
- AREG (amphiregulin)
- ASF1B (anti-silencing function 1B histone chaperone)
- ATAD2 (ATPase family AAA domain containing 2)
- BZW2 (basic leucine zipper and W2 domains 2)
- CA2 (carbonic anhydrase 2)
- CALU (calumenin)
- CAVIN1 (caveolae associated protein 1)
- CCND1 (cyclin D1)
- CD24 (CD24 molecule)
- CD36 (CD36 molecule (CD36 blood group))
- CDC25A (cell division cycle 25A)
- CDC45 (cell division cycle 45)
- CDC6 (cell division cycle 6)
- CDK4 (cyclin dependent kinase 4)
- CENPN (centromere protein N)
- CKS1B (CDC28 protein kinase regulatory subunit 1B)
- CSE1L (chromosome segregation 1 like)
- CSRP1 (cysteine and glycine rich protein 1)
- CTPS1 (CTP synthase 1)
- CYCS (cytochrome c, somatic)
- DCTPP1 (dCTP pyrophosphatase 1)
- DHFR (dihydrofolate reductase)
- DKC1 (dyskerin pseudouridine synthase 1)
- DKK1 (dickkopf Wnt signaling pathway inhibitor 1)
- DLC1 (DLC1 Rho GTPase activating protein)
- DNM1L (dynamin 1L)
- DSCC1 (DNA replication and sister chromatid cohesion 1)
- DTL (denticleless E3 ubiquitin protein ligase adapter)
- ENO1 (enolase 1)
- FABP4 (fatty acid binding protein 4)
- FABP5 (fatty acid binding protein 5)
- FANCI (FA complementation group I)
- FBP1 (fructose-bisphosphatase 1)
- FEN1 (flap structure-specific endonuclease 1)
- FGFR3 (fibroblast growth factor receptor 3)
- FHL1 (four and a half LIM domains 1)
- FOSL1 (FOS like 1, AP-1 transcription factor subunit)
- GAL (galanin and GMAP prepropeptide)
- GFOD1 (Gfo/Idh/MocA-like oxidoreductase domain containing 1)
- GINS1 (GINS complex subunit 1)
- GINS2 (GINS complex subunit 2)
- GLDC (glycine decarboxylase)
- GPI (glucose-6-phosphate isomerase)
- HAT1 (histone acetyltransferase 1)
- HK2 (hexokinase 2)
- HOMER1 (homer scaffold protein 1)
- HSPA8 (heat shock protein family A (Hsp70) member 8)
- IARS1 (isoleucyl-tRNA synthetase 1)
- ID1 (inhibitor of DNA binding 1)
- IFRD2 (interferon related developmental regulator 2)
- IL7R (interleukin 7 receptor)
- ITGA6 (integrin subunit alpha 6)
- JPT1 (Jupiter microtubule associated homolog 1)
- JUN (Jun proto-oncogene, AP-1 transcription factor subunit)
- L1CAM (L1 cell adhesion molecule)
- LAPTM4B (lysosomal protein transmembrane 4 beta)
- LRP8 (LDL receptor related protein 8)
- MAP1B (microtubule associated protein 1B)
- MCM10 (minichromosome maintenance 10 replication initiation factor)
- MCM2 (minichromosome maintenance complex component 2)
- MCM3 (minichromosome maintenance complex component 3)
- MCM4 (minichromosome maintenance complex component 4)
- MCM5 (minichromosome maintenance complex component 5)
- MCM6 (minichromosome maintenance complex component 6)
- MCM7 (minichromosome maintenance complex component 7)
- MELK (maternal embryonic leucine zipper kinase)
- MICAL2 (microtubule associated monooxygenase, calponin and LIM domain containing 2)
- MLEC (malectin)
- MMP12 (matrix metallopeptidase 12)
- MRPL12 (mitochondrial ribosomal protein L12)
- MRPL17 (mitochondrial ribosomal protein L17)
- MRTO4 (MRT4 homolog, ribosome maturation factor)
- MSH2 (mutS homolog 2)
- MYBL1 (MYB proto-oncogene like 1)
- MYBL2 (MYB proto-oncogene like 2)
- NME1 (NME/NM23 nucleoside diphosphate kinase 1)
- NOLC1 (nucleolar and coiled-body phosphoprotein 1)
- ODC1 (ornithine decarboxylase 1)
- PAICS (phosphoribosylaminoimidazole carboxylase and phosphoribosylaminoimidazolesuccinocarboxamide synthase)
- PDIA4 (protein disulfide isomerase family A member 4)
- PDXK (pyridoxal kinase)
- PFKP (phosphofructokinase, platelet)
- PGK1 (phosphoglycerate kinase 1)
- PLN (phospholamban)
- PNP (purine nucleoside phosphorylase)
- POLR1E (RNA polymerase I subunit E)
- PPARG (peroxisome proliferator activated receptor gamma)
- PPIF (peptidylprolyl isomerase F)
- PPP1R1A (protein phosphatase 1 regulatory inhibitor subunit 1A)
- PPP1R3C (protein phosphatase 1 regulatory subunit 3C)
- PRDX4 (peroxiredoxin 4)
- PRPF4 (pre-mRNA splicing tri-snRNP complex factor PRPF4)
- PSMC3 (proteasome 26S subunit, ATPase 3)
- PTGIS (prostaglandin I2 synthase)
- RAD51 (RAD51 recombinase)
- RANBP1 (RAN binding protein 1)
- RFC2 (replication factor C subunit 2)
- RFC3 (replication factor C subunit 3)
- RFC4 (replication factor C subunit 4)
- RFC5 (replication factor C subunit 5)
- RNASEH2A (ribonuclease H2 subunit A)
- RRM1 (ribonucleotide reductase catalytic subunit M1)
- RRM2 (ribonucleotide reductase regulatory subunit M2)
- S100A2 (S100 calcium binding protein A2)
- S100A7 (S100 calcium binding protein A7)
- S100A8 (S100 calcium binding protein A8)
- SDC1 (syndecan 1)
- SDF2L1 (stromal cell derived factor 2 like 1)
- SEPTIN11 (septin 11)
- SHCBP1 (SHC binding and spindle associated 1)
- SNRNP25 (small nuclear ribonucleoprotein U11/U12 subunit 25)
- SPP1 (secreted phosphoprotein 1)
- SRM (spermidine synthase)
- SRPRB (SRP receptor subunit beta)
- SUV39H1 (SUV39H1 histone lysine methyltransferase)
- TFRC (transferrin receptor)
- TGFA (transforming growth factor alpha)
- THBS2 (thrombospondin 2)
- TK1 (thymidine kinase 1)
- TMEM47 (transmembrane protein 47)
- TMEM97 (transmembrane protein 97)
- TPM1 (tropomyosin 1)
- TRIP13 (thyroid hormone receptor interactor 13)
- TUBB2A (tubulin beta 2A class IIa)
- TYMS (thymidylate synthetase)
- UCHL5 (ubiquitin C-terminal hydrolase L5)
- VRK1 (VRK serine/threonine kinase 1)
- ZWINT (ZW10 interacting kinetochore protein)
